KIN001-244
Homo sapiens, Enrichr library LINCS L1000 Chem Pert Consensus Sigs

Set type: genes differentially expressed after treatment with a drug or compound
Resource: https://maayanlab.cloud/sigcom-lincs/#/Download

Up-regulated or higher (246):
ACTB, ACTN1, ACVR1B, ADORA2B, ALDH1A3, AMIGO2, AMOTL2, ANXA3, AP4M1, APOBEC3A, ARHGAP22, ARHGAP29, ARHGDIB, ARHGEF28, ARSJ, ATAD2, ATP9A, AUTS2, AXL, BCAM, BCAT2, BCL2L1, BEX3, BMP2, BPHL,
C1QA, CA2, CALM3, CAMK1, CARD10, CASD1, CCL2, CCN1, CCNA2, CCNB2, CD302, CDCA4, CDH6, CERS2, CHEK1, CHIC2, CIT, CLCA2, CLEC2B, CNN3, CNNM3, COCH, CPSF4, CREBL2, CRYBG1,
CSF2RB, CTDSP2, CTDSPL, CXCL10, CXCL9, DALRD3, DAPK1, DCK, DEFB1, DEK, DEPP1, DKK1, DLC1, DLGAP5, DNAJA3, DPYD, DRAM1, DUSP6, DYNLT1, EDN1, EFEMP1, ENC1, EPHA2, ERBB2, EXOC5,
EXT1, F2R, F2RL1, F3, FBN2, FBP1, FEZ1, FGFR3, FIS1, FKBP1A, FLNB, FLOT2, FOSL1, FOXD1, FOXG1, FST, FSTL1, FXYD2, GALNT6, GLS, GPX3, GRWD1, GSAP, GSTA1, GSTM2,
HACD3, HDGFL3, HES1, HLA-DQB1, HMGA2, HNMT, IFNGR2, IFRD2, IGFBP2, IGSF3, IL13RA2, IL1A, IL1RAP, INHBA, INHBB, INPP5E, ITGA3, ITGB2, ITGB4, ITGB5, JOSD1, KCTD12, KIF20A, KLHDC3, KMO,
KRT18, LGALS2, LIMA1, LMNB2, LOX, LYPD1, LYPLA1, MARCKS, MCM10, MCM5, MEA1, MET, MEX3D, MFAP2, MICALL1, MKNK1, MMP10, MYBL2, MYC, MYH10, NDFIP1, NEDD4, NELFCD, NETO2, NISCH,
NKX3-1, NMT2, NR1H2, NRP1, NSD2, NUSAP1, NXN, P3H2, PAFAH1B1, PCLAF, PDGFC, PDP1, PDZD2, PGF, PHLDA1, PIP4K2B, PKM, PLAC8, PLAT, PLK2, PLPPR1, PLXNA2, POLE2, PON3, PPP1CA,
PPP1R13L, PRKCD, PTHLH, PTPRK, PTPRZ1, PTX3, PXDC1, RAB32, RAB38, RAI14, RFC2, RGL1, RIN2, S100A10, S100A2, SDC1, SDC4, SELENOW, SEMA3C, SERPINB2, SERPINE1, SFTPB, SH3TC1, SLC27A3, SLC3A1,
SLC4A4, SLC7A7, SLC9D1, SLCO2B1, SMAD1, SMPDL3A, SMURF2, SNRPB, SOX11, SPRED2, SPRY1, SPRY2, SRSF1, TACC3, TADA3, TAGLN2, TBC1D9, TFAP2C, TGFB1, THBS1, TIMP3, TLE5, TM4SF1, TMEM14B, TMOD3,
TMSB15A, TNFRSF12A, TNFRSF21, TNFSF10, TNS3, TP53, TPM1, TRIM13, TRIP6, TSPAN6, TXNIP, UAP1, UBE3B, USP1, VPS72, WNT5B, YTHDF1, ZBTB18, ZNF22, ZNF395, ZNF512B

Down-regulated or lower (244):
EEF1A2, REG1A, ISG15, MAP2K6, COL16A1, COX7A1, SORD, NPTXR, KLHL24, EIF5, TFF1, MYBPC1, SMPX, HTATIP2, HSPB7, ESR1, FRZB, PCP4, HSPA6, ADGRG2, CALML4, AQP1, MATN2, SYBU, NPIPB3,
RRAGC, GREB1, FABP4, CTH, CXCL8, MME, VDAC1, HSPB8, IFRD1, CHGB, CDC25B, ACP5, MXI1, PDLIM3, GDF15, ENPP1, MID1, HSPA1A, CFB, DES, DEFA5, STK10, BLNK, CDKN1A, DIO2,
PIR, SCGB2A1, NID2, ATP6V0D1, MMP3, TAF1D, SCPEP1, ANKRD11, TAP1, LCN2, CPS1, SCNN1A, SLC6A14, NAMPT, TTN, PRAME, PCCA, HS2ST1, TCIM, MAGEA3, PDK4, TCN1, TPPP3, NDRG2, SCG5,
SLC12A2, PCSK1, TGFBR3, MUC2, QPCT, SYT1, BRD2, AGR2, IFI44L, RRAGD, TSPAN7, ATP1A2, SLPI, PDE2A, NEBL, PDGFRL, C3, CAPN3, MMP7, PTCH1, GYG1, RBP1, CLEC11A, CLCA1, NEU1,
NTRK2, VLDLR, PLCB4, RNF125, RARRES1, CXCL3, OAS1, PTBP2, CPE, RRS1, CFD, PCDH9, EGFL6, PSMB2, ZDHHC11, CYBA, GABRP, IFITM1, PSAT1, S100P, CEACAM1, CD36, MSX1, HMOX1, DNAJC12,
ATP6V1H, LRRFIP1, PUF60, DDIT4, FMOD, PROM1, ISG20, COL15A1, PIK3C2B, KLHL21, ASNS, SCGB1D2, SLC24A3, SLC30A1, SERINC5, PLN, OLFM4, SELENBP1, FBXO2, SPINK4, TENT5A, SRGN, ASS1, PMAIP1, GOLGA8H,
ATG3, GPM6B, SORBS1, IGF1, LAMP5, LGR5, NFIL3, MX1, TFF3, ATF5, DNAJC10, CKM, SERPINB5, CDH1, MAP1LC3B, ITM2A, CRYAB, PHYH, PLIN2, ACTA1, GTF2B, IFIT1, QPRT, IL1R1, SAT1,
HIRA, RAD23B, CHAC1, PTDSS1, IFI27, MT1G, FLNC, TBX3, SQSTM1, TNFAIP6, NPY1R, CNN1, GPX2, DLK1, TESC, CXCL5, RAB11FIP1, ADD3, PRSS3, MITF, PTP4A1, CD320, FDFT1, CAPN6, MUC5B,
PLA2G2A, MEF2C, MT1F, RTCA, MYL2, FZD10, ATF3, LGMN, CEACAM5, LDB3, BIRC3, LRP4, WFDC1, HSPA9, CLIC4, SERPINA5, PSMB8, OGN, SCGB2A2, IFI6, MB, GAS1, MXRA5, THBS4, EDN3,
APOD, CASQ2, LPIN1, DDIT3, COL14A1, MT1X, AOC1, ENO3, PDIA3, PHGDH, HEPH, RET, OLFM1, VAMP1, CTSL, XPOT, HSPH1, UPF3B, PDZRN3
